Gene set: Cilengitide
Species: Homo sapiens
Database: Enrichr library Proteomics Drug Atlas 2023
Set type: proteins whose abundance changes after treatment with a compound
Resource: https://www.nature.com/articles/s41587-022-01539-0

Up-regulated or higher (144):
- ADAM19 (ADAM metallopeptidase domain 19)
- ADIRF (adipogenesis regulatory factor)
- ALG12 (ALG12 alpha-1,6-mannosyltransferase)
- AMOT (angiomotin)
- ANKRD10 (ankyrin repeat domain 10)
- ANKRD22 (ankyrin repeat domain 22)
- AP5S1 (adaptor related protein complex 5 subunit sigma 1)
- APOE (apolipoprotein E)
- ARHGEF40 (Rho guanine nucleotide exchange factor 40)
- ARID5B (AT-rich interaction domain 5B)
- AZGP1 (alpha-2-glycoprotein 1, zinc-binding)
- BID (BH3 interacting domain death agonist)
- BLOC1S3 (biogenesis of lysosomal organelles complex 1 subunit 3)
- BMP1 (bone morphogenetic protein 1)
- BMP8A (bone morphogenetic protein 8a)
- CAB39L (calcium binding protein 39 like)
- CCDC158 (coiled-coil domain containing 158)
- CCN1 (cellular communication network factor 1)
- CCN2 (cellular communication network factor 2)
- CD58 (CD58 molecule)
- CDC26 (cell division cycle 26)
- CDKN1B (cyclin dependent kinase inhibitor 1B)
- CEMIP (cell migration inducing hyaluronidase 1)
- CENPP (centromere protein P)
- CES2 (carboxylesterase 2)
- CGNL1 (cingulin like 1)
- CLDN3 (claudin 3)
- CMC2 (C-X9-C motif containing 2)
- COL14A1 (collagen type XIV alpha 1 chain)
- CPN1 (carboxypeptidase N subunit 1)
- CRLF1 (cytokine receptor like factor 1)
- CTHRC1 (collagen triple helix repeat containing 1)
- CXXC5 (CXXC finger protein 5)
- DAPK2 (death associated protein kinase 2)
- DCAF10 (DDB1 and CUL4 associated factor 10)
- DEPTOR (DEP domain containing MTOR interacting protein)
- DKK1 (dickkopf Wnt signaling pathway inhibitor 1)
- DNAH1 (dynein axonemal heavy chain 1)
- DTD1 (D-aminoacyl-tRNA deacylase 1)
- ELOVL6 (ELOVL fatty acid elongase 6)
- EPN3 (epsin 3)
- ETS2 (ETS proto-oncogene 2, transcription factor)
- EXT1 (exostosin glycosyltransferase 1)
- F2 (coagulation factor II, thrombin)
- F5 (coagulation factor V)
- F8 (coagulation factor VIII)
- FAM241B (family with sequence similarity 241 member B)
- FBXL15 (F-box and leucine rich repeat protein 15)
- FGFBP1 (fibroblast growth factor binding protein 1)
- FHIT (fragile histidine triad diadenosine triphosphatase)
- FHL1 (four and a half LIM domains 1)
- FKBPL (FKBP prolyl isomerase like)
- FMNL1 (formin like 1)
- FN1 (fibronectin 1)
- GDF15 (growth differentiation factor 15)
- GLRX (glutaredoxin)
- GRK5 (G protein-coupled receptor kinase 5)
- HAL (histidine ammonia-lyase)
- HBA1 (hemoglobin subunit alpha 1)
- HIVEP1 (HIVEP zinc finger 1)
- HMGCR (3-hydroxy-3-methylglutaryl-CoA reductase)
- HNRNPU (heterogeneous nuclear ribonucleoprotein U)
- HS3ST1 (heparan sulfate-glucosamine 3-sulfotransferase 1)
- HSPA8 (heat shock protein family A (Hsp70) member 8)
- IGFBP3 (insulin like growth factor binding protein 3)
- IGFBP5 (insulin like growth factor binding protein 5)
- KALRN (kalirin RhoGEF kinase)
- KITLG (KIT ligand)
- KLK6 (kallikrein related peptidase 6)
- LTBP1 (latent transforming growth factor beta binding protein 1)
- LTBP4 (latent transforming growth factor beta binding protein 4)
- MAGEA2 (MAGE family member A2)
- MAPDA (N6-Methyl-AMP deaminase)
- MCF2L (MCF.2 cell line derived transforming sequence like)
- MDK (midkine)
- MEGF8 (multiple EGF like domains 8)
- MERTK (MER proto-oncogene, tyrosine kinase)
- MIS12 (MIS12 kinetochore complex component)
- MISP3 (MISP family member 3)
- MYOM3 (myomesin 3)
- NABP2 (nucleic acid binding protein 2)
- NEU3 (neuraminidase 3)
- NFU1 (NFU1 iron-sulfur cluster scaffold)
- NMU (neuromedin U)
- NPNT (nephronectin)
- NPW (neuropeptide W)
- NR4A2 (nuclear receptor subfamily 4 group A member 2)
- NRXN3 (neurexin 3)
- OASL (2'-5'-oligoadenylate synthetase like)
- PALM3 (paralemmin 3)
- PARP9 (poly(ADP-ribose) polymerase family member 9)
- PCBD1 (pterin-4 alpha-carbinolamine dehydratase 1)
- PCBD2 (pterin-4 alpha-carbinolamine dehydratase 2)
- PCSK5 (proprotein convertase subtilisin/kexin type 5)
- PDCD4 (programmed cell death 4)
- PIP (prolactin induced protein)
- PLAU (plasminogen activator, urokinase)
- PLEK (pleckstrin)
- PRG4 (proteoglycan 4)
- PROS1 (protein S)
- PRSS12 (serine protease 12)
- PRSS23 (serine protease 23)
- PSMC1 (proteasome 26S subunit, ATPase 1)
- PSME1 (proteasome activator subunit 1)
- PTPRF (protein tyrosine phosphatase receptor type F)
- QSOX1 (quiescin sulfhydryl oxidase 1)
- RABGAP1L (RAB GTPase activating protein 1 like)
- RASSF2 (Ras association domain family member 2)
- RNASE4 (ribonuclease A family member 4)
- RNF185 (ring finger protein 185)
- SEMA3A (semaphorin 3A)
- SEMA3C (semaphorin 3C)
- SEMA6B (semaphorin 6B)
- SGCE (sarcoglycan epsilon)
- SH3TC2 (SH3 domain and tetratricopeptide repeats 2)
- SRPX (sushi repeat containing protein X-linked)
- STMN1 (stathmin 1)
- STMN2 (stathmin 2)
- SULF2 (sulfatase 2)
- TACSTD2 (tumor associated calcium signal transducer 2)
- TANK (TRAF family member associated NFKB activator)
- TCP11L1 (t-complex 11 like 1)
- TDRD9 (tudor domain containing 9)
- TFPI (tissue factor pathway inhibitor)
- TGFB1I1 (transforming growth factor beta 1 induced transcript 1)
- THBS1 (thrombospondin 1)
- THSD4 (thrombospondin type 1 domain containing 4)
- TIMP3 (TIMP metallopeptidase inhibitor 3)
- TLL2 (tolloid like 2)
- TMEM222 (transmembrane protein 222)
- TMOD1 (tropomodulin 1)
- TMOD2 (tropomodulin 2)
- TMUB1 (transmembrane and ubiquitin like domain containing 1)
- TP73 (tumor protein p73)
- VTN (vitronectin)
- VWA5B2 (von Willebrand factor A domain containing 5B2)
- YPEL5 (yippee like 5)
- ZNF227 (zinc finger protein 227)
- ZNF324 (zinc finger protein 324)
- ZNF485 (zinc finger protein 485)
- ZNF503 (zinc finger protein 503)
- ZNF646 (zinc finger protein 646)
- ZNF652 (zinc finger protein 652)
- ZNRF2 (zinc and ring finger 2)

Down-regulated or lower (142):
- ASAP3 (ArfGAP with SH3 domain, ankyrin repeat and PH domain 3)
- TATDN2 (TatD DNase domain containing 2)
- ZNF268 (zinc finger protein 268)
- SMPD1 (sphingomyelin phosphodiesterase 1)
- RNASEH2C (ribonuclease H2 subunit C)
- NOLC1 (nucleolar and coiled-body phosphoprotein 1)
- APOO (apolipoprotein O)
- RAD23A (RAD23 nucleotide excision repair protein A)
- PHF13 (PHD finger protein 13)
- NDFIP1 (Nedd4 family interacting protein 1)
- MEST (mesoderm specific transcript)
- ZSCAN26 (zinc finger and SCAN domain containing 26)
- CPAP (centrosome assembly and centriole elongation protein)
- PRKD3 (protein kinase D3)
- FBXO46 (F-box protein 46)
- DXO (decapping exoribonuclease)
- CNPY2 (canopy FGF signaling regulator 2)
- TNNC2 (troponin C2, fast skeletal type)
- BBS7 (Bardet-Biedl syndrome 7)
- LCP1 (lymphocyte cytosolic protein 1)
- FZD3 (frizzled class receptor 3)
- WIPI1 (WD repeat domain, phosphoinositide interacting 1)
- MITD1 (microtubule interacting and trafficking domain containing 1)
- FBXO17 (F-box protein 17)
- NAA20 (N-alpha-acetyltransferase 20, NatB catalytic subunit)
- CLNS1A (chloride nucleotide-sensitive channel 1A)
- RCN2 (reticulocalbin 2)
- RMI2 (RecQ mediated genome instability 2)
- F3 (coagulation factor III, tissue factor)
- ZNF280B (zinc finger protein 280B)
- ZBTB48 (zinc finger and BTB domain containing 48)
- ARL2BP (ARF like GTPase 2 binding protein)
- LRFN4 (leucine rich repeat and fibronectin type III domain containing 4)
- NDUFB11 (NADH:ubiquinone oxidoreductase subunit B11)
- JPT1 (Jupiter microtubule associated homolog 1)
- ZFP36 (ZFP36 zinc finger CCCH-type)
- SEPTIN5 (septin 5)
- ABCC10 (ATP binding cassette subfamily C member 10)
- GGACT (gamma-glutamylamine cyclotransferase)
- POLR1D (RNA polymerase I and III subunit D)
- PLEKHG5 (pleckstrin homology and RhoGEF domain containing G5)
- STC2 (stanniocalcin 2)
- PHLPP2 (PH domain and leucine rich repeat protein phosphatase 2)
- CENPL (centromere protein L)
- ARL6IP1 (ARL6 interacting reticulophagy regulator 1)
- KCTD12 (potassium channel tetramerization domain containing 12)
- ZC4H2 (zinc finger C4H2-type containing)
- ZFYVE21 (zinc finger FYVE-type containing 21)
- INO80C (INO80 complex subunit C)
- PHF1 (PHD finger protein 1)
- TSEN15 (tRNA splicing endonuclease subunit 15)
- RFNG (RFNG O-fucosylpeptide 3-beta-N-acetylglucosaminyltransferase)
- RTL8C (retrotransposon Gag like 8C)
- AK6 (adenylate kinase 6)
- ANKRD46 (ankyrin repeat domain 46)
- NDUFB8 (NADH:ubiquinone oxidoreductase subunit B8)
- MAFK (MAF bZIP transcription factor K)
- NUTF2 (nuclear transport factor 2)
- ACY1 (aminoacylase 1)
- ITGA1 (integrin subunit alpha 1)
- RAB28 (RAB28, member RAS oncogene family)
- ATXN3 (ataxin 3)
- KLHL23 (kelch like family member 23)
- TNFRSF21 (TNF receptor superfamily member 21)
- ELK1 (ETS transcription factor ELK1)
- ACTBL2 (actin beta like 2)
- DPH7 (diphthamide biosynthesis 7)
- TTLL4 (tubulin tyrosine ligase like 4)
- TSLIG1 (tRNA splicing ligase complex subunit 1)
- ACTL8 (actin like 8)
- RPA3 (replication protein A3)
- ZSWIM9 (zinc finger SWIM-type containing 9)
- SLC1A3 (solute carrier family 1 member 3)
- SDHC (succinate dehydrogenase complex subunit C)
- PWWP2B (PWWP domain containing 2B)
- APOBEC3D (apolipoprotein B mRNA editing enzyme catalytic subunit 3D)
- SLC39A14 (solute carrier family 39 member 14)
- CYB5A (cytochrome b5 type A)
- BAIAP2 (BAR/IMD domain containing adaptor protein 2)
- ACVR1B (activin A receptor type 1B)
- ANP32A (acidic nuclear phosphoprotein 32 family member A)
- CLTA (clathrin light chain A)
- JAK3 (Janus kinase 3)
- PTMA (prothymosin alpha)
- ARL4A (ARF like GTPase 4A)
- SYTL3 (synaptotagmin like 3)
- RGPD8 (RANBP2 like and GRIP domain containing 8)
- UBE2R2 (ubiquitin conjugating enzyme E2 R2)
- MAFF (MAF bZIP transcription factor F)
- CLCN2 (chloride voltage-gated channel 2)
- TBC1D22B (TBC1 domain family member 22B)
- SLC30A3 (solute carrier family 30 member 3)
- B2M (beta-2-microglobulin)
- EPHA2 (EPH receptor A2)
- SLC2A3 (solute carrier family 2 member 3)
- LRRC8B (leucine rich repeat containing 8 VRAC subunit B)
- SLC38A9 (solute carrier family 38 member 9)
- PSMG3 (proteasome assembly chaperone 3)
- KCTD20 (potassium channel tetramerization domain containing 20)
- PTTG1IP (PTTG1 interacting protein)
- RAD54L (RAD54 like)
- FGFR1 (fibroblast growth factor receptor 1)
- PHLDA3 (pleckstrin homology like domain family A member 3)
- PLEC (plectin)
- ZXDC (ZXD family zinc finger C)
- SAT2 (spermidine/spermine N1-acetyltransferase family member 2)
- CIAO2A (cytosolic iron-sulfur assembly component 2A)
- CTDSPL (CTD small phosphatase like)
- SUMO2 (small ubiquitin like modifier 2)
- PTPRB (protein tyrosine phosphatase receptor type B)
- ZSCAN5A (zinc finger and SCAN domain containing 5A)
- RHOA (ras homolog family member A)
- ATXN7L3B (ataxin 7 like 3B)
- VIM (vimentin)
- FAM133B (family with sequence similarity 133 member B)
- TOMM22 (translocase of outer mitochondrial membrane 22)
- PAIP2 (poly(A) binding protein interacting protein 2)
- B3GALNT1 (beta-1,3-N-acetylgalactosaminyltransferase 1 (Globoside blood group))
- CPA4 (carboxypeptidase A4)
- MAP4K4 (mitogen-activated protein kinase kinase kinase kinase 4)
- HOXA9 (homeobox A9)
- RWDD1 (RWD domain containing 1)
- CYCS (cytochrome c, somatic)
- TOX2 (TOX high mobility group box family member 2)
- PLEKHM1 (pleckstrin homology and RUN domain containing M1)
- NDUFA3 (NADH:ubiquinone oxidoreductase subunit A3)
- FGFR4 (fibroblast growth factor receptor 4)
- KLF4 (KLF transcription factor 4)
- ARL5A (ARF like GTPase 5A)
- PRR3 (proline rich 3)
- IRX4 (iroquois homeobox 4)
- MEGF6 (multiple EGF like domains 6)
- PET100 (PET100 cytochrome c oxidase chaperone)
- VWA3B (von Willebrand factor A domain containing 3B)
- MRPS18C (mitochondrial ribosomal protein S18C)
- PCGF1 (polycomb group ring finger 1)
- COPZ1 (coat protein complex I subunit zeta 1)
- RPE (ribulose-5-phosphate-3-epimerase)
- SNAP91 (synaptosome associated protein 91)
- NKAP (NFKB activating protein)
- ENTR1 (endosome associated trafficking regulator 1)
- ZCRB1 (zinc finger CCHC-type and RNA binding motif containing 1)
